# tretinoin-5571

Organism: Homo sapiens
Source: Harmonizome dataset CMAP Signatures of Differentially Expressed Genes for Small Molecules
Set type: small molecule perturbation
Association: gene-small molecule associations by differential expression of gene following small molecule perturbation
Measurement: gene expression by microarray

Increased expression (100):
AJAP1, ALDH1A3, ANPEP, AOX1, AP3B2, APAF1, APC, ATF6B, BDKRB2, BIN1, BTG2, CDH5, CLEC4E, CLMN, CRISPLD2, CSTA, CYP26A1, CYP26B1, CYP4F12, DEF6, DHRS3, DLK2, DNAH17, DRD1, DTX2,
DUSP4, EDN3, ELF3, EPAS1, EPB41L1, FAM30A, FAXDC2, FH, FMO5, GDPD5, GNAT2, GPR35, HCAR3, HIVEP3, HOXA1, HOXA4, HOXA5, HOXB2, HPGD, HSD3B2, IGFBP3, IGFBP6, IQCK, IRF1, KANSL3,
KCNJ5, KLK6, LINC00597, LONRF3, MAB21L4, MAPK11, MARK2, MDM2, N4BP2L1, N4BP3, NFKBIB, NR5A2, NUP188, PADI3, PFKFB3, PHLDA1, PLA2G10, PRR5, PTGER2, PTGES, PTGS1, RAP1GAP, RGS16, RGS2, RNASEL,
RNF208, RUNX1, SCNN1A, SELL, SKAP2, SLC11A1, SOX9, TAAR5, TBX3, TGFBI, TGM2, TMPRSS2, TMPRSS4, TNFAIP2, TOX, TRIM2, TRIM31, TRPV4, TSC22D3, WSCD1, YY2, ZFP37, ZFPL1, ZNF362, ZNF710

Decreased expression (97):
ABCA7, ABCC5, ACBD4, AHDC1, ANXA1, ARHGEF17, ATG16L1, BAHCC1, BAHD1, BBS7, BRINP3, C1orf115, CA11, CASP3, CCDC9, CDR2L, CIDEC, CLDN9, CXADR, DDIT3, DUSP5, DUSP8, EGR3, EPHB3, ETAA1,
FOXRED2, FSTL3, GBP2, GLS2, GNA14, GPR87, GPRC5C, GRAMD2B, GSTCD, H2AC11, HDAC5, HS3ST3A1, IFI35, IGSF3, INF2, IRF6, ITGA10, ITGA5, ITGA6, KCNMB3, KIAA0319L, LIN7A, LSM14B, LY6D, LYPD3,
MAP3K6, MATK, MCOLN1, NDE1, NOCT, NPY1R, NPY5R, OGFRL1, PER3, PEX26, PGBD5, PIGN, PIGZ, PITPNM1, PKIA, PLAUR, PLEKHA2, PLEKHO2, PRELID3A, PRR15L, PRSS16, RHOB, RNF126P1, RPL23AP32, RTL10,
SFXN3, SGCG, SLC2A10, SLC35E3, SLC6A14, SLC9A8, SMPDL3A, SRD5A3, SSBP2, ST6GALNAC2, STARD5, TEAD3, THRAP3, TMPRSS3, TNFRSF12A, TRAIP, TRPC4AP, UBTD1, ZBTB44, ZMYM3, ZNF329, ZNF747
